Ivabradine (hydrochloride)_C-33 A
Homo sapiens, Harmonizome dataset Tahoe Therapeutics Tahoe 100M Perturbation Atlas

Ivabradine (hydrochloride) perturbation in C-33 A cell line (Tahoe Therapeutics)

Set type: drug perturbation
Association: gene-drug perturbation associations by differential expression of gene following drug perturbation
Measurement: gene expression by RNA-seq

Increased expression (100):
DST, BNIP3, STAT1, RPL4, P4HA1, GBE1, RPS3, KIAA1958, NGLY1, EGLN1, NPM1, SLF1, NFIA, RPL3, RPS12, UBE2D3, RBM25, GYS1, YEATS2, SOX2, EEF1A1, ZNF292, SYNCRIP, JMJD1C, EIF4A1,
CCNY, OGA, NR2F1, TOP2B, CCDC47, RERE, ENO1, HNRNPR, SET, KDM1A, PTCH1, EIF4B, ARB2A, MAP3K14, RPL37A, RPL5, ZFP36L1, EFNA5, FAM162A, MXI1, EEF2, NEK7, ARHGAP5, RTN4, SLC2A3,
RBPJ, EPN2, SMAP1, MIMS1, AFDN, DIDO1, MAP3K2, HSPA8, ATRN, FAM13A, UBR5, MIER1, RPL23, CHD7, ZNF608, DYNC1H1, RPS17, PRKRIP1, B2M, PRELID2, NAMPT, PFKFB3, FMNL2, GJA1, RLF,
MCL1, SNRNP70, EIF3A, SLC16A1, VMP1, UCK2, ANP32B, PGAM4, INSIG2, SRSF4, DPYSL2, MEF2A, ADAR, RPS8, AKT3, LRRC1, LUC7L3, UACA, MED13L, SPRED1, PAFAH1B1, IPO7, AK4, RBM39, MYL6

Decreased expression (100):
GAPDH ERBB4 CTNNA3 SLIT2 HSP90AA1 CTNNA2 IMMP2L HSP90B1 TENM3 BACH2 LRPPRC ARHGAP32 ADGRG6 HMGA1 RAD51B CITED2 HNRNPA2B1 FUS CELF2 PDIA3 SEMA3D TBC1D32 HMGB1 CADM2 MTHFD1L
ACTG1 ASH1L MLIP IARS1 CENPF PRICKLE1 TOM1L2 DENND1A ZNF644 PFN1 VDAC1 ERO1A SCD NUFIP2 CDH18 ZCCHC7 SETX CNOT1 DDX46 EEF1G PRKDC NEBL WLS RPS21 HSPA5
CCSER1 NUCKS1 ARIH1 SLC38A2 CCAR1 BCAS3 WDR27 LIMS1 VTI1A PPP1R10 DIAPH2 EIF4G3 EXOC4 NR5A2 ATF6 ZRANB3 CRK INTS6 GNB1 RPL8 RPS15 RRM2 MKI67 SMC4 HSPD1
ATP5F1B UBAP2 HSPA9 APBB2 GNAS TRAF3 BABAM2 ACBD6 SPDYA SALL4 ASPM IGF2 INO80 PCNX4 ZNF407 RPL28 RSF1 TRAPPC9 E2F3 PRH1 ZNF609 SRSF3 TRRAP EHMT1 TEAD1
